Genes Changed In HD Fibroblasts Treated With ZFP-A Vs Control GSE127820
Mus musculus, Enrichr library HDSigDB Mouse 2021

Study: GSE127820
Set type: gene signatures collected for Huntington's disease research
Resource: https://www.hdinhd.org/

Genes (41):
Abhd15, Baalc, Bbs5, Cited4, Cryab, Ctnna2, Dpp4, Dtwd1, Esyt1, Frmd5, Galnt15, Gls, Hint2, Hnrnpdl, Htt, Isg20, Kcnj15, Klhl41, Layn, Lmcd1, Mab21l1, Mex3b, Mgll, Nadk2, Nap1l3,
Pappa, Pcdh15, Pde7b, Phkg2, Pik3cd, Pip4p2, Postn, Rab23, Rdh14, S1pr3, Sppl3, Stc1, Steap1, Sulf1, Thap11, Ypel3
